Gene set: LJP006 MCF7 3H-A443654-0.37
Species: Homo sapiens
Database: Enrichr library LINCS L1000 Chem Pert
Set type: genes differentially expressed after treatment with a drug or compound
Resource: https://clue.io/

Up-regulated or higher (42):
SERPINE2 CXCL6 SERPINF1 CFB LOX SPRR1B CES1 TSPAN8 SERPINB3 NMU TNNT1 ALDH1A1 G0S2 LEPR GPX3 SEL1L3 CPD EDN1 SFRP1 SOD2 NT5E MMP1 EREG SORD TPP1
SPINK2 RELN ME1 PLA2G2A FAM117A PROS1 SERPINE1 TFPI2 AQP9 CDH2 SSR3 SERPINB2 CSTA PTX3 HSD11B1 RAC2 RGS2

Down-regulated or lower (23):
ATP1B1 WASHC4 C1QB CADM1 CCNB1 CEBPA RRM2 CCNE2 RAPGEF2 GJA1 CCNF S100P NR2F6 CNDP2 FXYD3 SPINK1 MAT2A SLC38A1 TRPS1 TFAP2A SPP1 EVI2A LPAR6
